# SYKi (R406) iPSC-WA 1uM-24hrs GSE57896

Organism: Homo sapiens
Source: Enrichr library RNA-Seq Disease Gene and Drug Signatures from GEO
Set type: genes differentially expressed between conditions of a GEO RNA-seq study
Resource: http://www.ncbi.nlm.nih.gov/geo/

Up-regulated or higher (497):
WASF3, LEPR, FABP4, SPRY1, TMEM120A, PLSCR4, CHD9, AKT2, PRKACA, MYO10, COL8A2, GPC6, USP25, IRF2BPL, CS, MT-ND4, PLIN1, MRAS, KLF15, ADIPOR2, LNPEP, PLCXD1, CHP1, CPM, CD302,
SMARCA2, ALG9, AGPAT2, MLEC, ATP5MC3, MTRNR2L11, PBXIP1, PTGDS, ILRUN, ZHX1, SORBS2, CEBPA, ITGA8, SLC2A4, MTRNR2L12, PRKCD, PDCD4, VAMP2, APCDD1, ITGA11, GNAS, MGLL, MEGF9, FURIN, ACER3,
GPT2, GPATCH11, MTRNR2L4, TSKU, IVD, NDRG2, ISOC1, VEGFB, ACSL1, ETV1, AP3B2, MSMO1, SIK2, THRSP, MAOB, NCOA3, CDO1, PALMD, APEX2, ELN, HSDL2, PPIF, PMEPA1, CD36, HACL2,
FHL2, TMEM268, CD164, OLFML2A, ST3GAL1, DCXR, HPS5, MCFD2, NFATC4, CTDSPL, CFH, ERG28, AQP7P1, DBT, IRS1, PDE3B, SLC3A2, ACSS2, HSPB7, NQO2, MYLIP, C14orf180, SLC5A3, GPD1, RASSF8,
TIMP3, GOT1, CLIC5, ENC1, PRELP, DHRS3, DUSP4, GSE1, INSIG1, TMEM170B, SERTAD4, PDHA1, FAM171B, SLC25A20, GYPC, LGALS12, SLC2A1, VKORC1L1, BCKDHB, EDNRA, SCD, ACAA2, ABLIM3, RCAN2, NFKBIA,
MLYCD, AKR1C2, HIPK2, BCAT1, TOB2, ARHGAP20, MT-ATP8, B4GALT6, PDE4DIP, PDGFRA, TCAF1, ELMOD3, ETFA, ATL2, SLC4A2, PLIN4, MAGED2, HACD2, ITM2B, PCYT2, PECR, ACADSB, FRZB, SECISBP2L, ETNK2,
OGN, MTND4P12, CDC50A, MATN2, MEF2C, EMP1, LAMB3, ABHD2, CALCRL, C5, NR1H3, LMO7, PCBD1, GLP2R, FAM162A, MTRNR2L10, CPEB4, DKK2, FDFT1, ZNF664, FMO2, MGP, ACADS, BPHL, TNFAIP8,
MMD, MTHFD1, UCP1, ARL6IP1, MTRNR2L8, RCBTB2, SLC25A42, TMT1A, FAM43A, IGFBP5, HSPA1B, TSC22D3, HADH, GPAM, CAVIN2, TNIP1, DGAT2, ACACB, NHERF2, AQP7, ITGBL1, PARM1, MTRNR2L1, CIDEA, EPHX1,
HSPA8, MT-ND2, RBP4, OGA, CCDC69, BTF3L4, EIF4EBP2, CPT1A, FAR2, CLDN11, ASPH, ADD3, PEX19, DLAT, TMEM97, HMGCS1, SLC16A7, MDFIC, TSPAN14, PPTC7, TSPAN13, BLVRB, CXCL6, SULT1B1, SLC29A1,
MT-CYB, TECR, MTATP6P1, DESI2, SUN2, SQLE, STBD1, FITM2, MTND2P28, BCL2L13, ANO6, ADAMTS12, DDIT4, CKB, CDKN2C, PLAAT5, TBC1D4, LDHD, ERCC6, DUSP6, ALDH1L1, NID1, IDI1, DMD, ISLR,
UGP2, SH3KBP1, THRA, ACO2, PRRT4, RNF150, HADHB, FBN2, IFI6, EI24, RAB2A, MCCC1, SPRY4, BDH1, UCP2, ASAH1, ADAMTS9, ERAP1, SCARB2, MRAP, PCYOX1, ADCY5, SULT1E1, MAB21L2, PTGIS,
TRARG1, ZNF385A, EHBP1, PDK4, DOCK9, FANCE, SGPL1, INKA2, PPARG, SAT1, TIMP4, MT-CO2, LOXL4, IDH1, MT-ND5, PTPRM, PARVA, ACADM, SFRP1, RDH5, IDH3A, AIFM2, MDH1, SLC22A3, MAPK11,
SEMA3G, NQO1, PRXL2A, PPP2R5A, TST, ECH1, SPRED1, PEX11A, EBP, ATP9A, AKAP1, SEMA3D, KIAA0408, PTPN13, AK5, ALDH6A1, FP325317, FAM199X, ATP6V1G1, TMEM167A, EPB41, MT-ATP6, LPL, PPP2R1B, PGM1,
AMOTL1, RXRA, PIP4K2B, TEF, COL8A1, PRKAR2B, MME, ALPK2, SLC7A10, BTD, INO80B-WBP1, ACAD11, THBS1, FCGRT, ANKRD46, MAOA, HLA-DMA, RND3, NNAT, LINC03040, MT-ND1, YWHAZ, GPT, MMAB, RASD1,
APMAP, MT-ND3, YWHAG, ITPR2, PDHX, REEP6, LPAR1, RP11-574E24, PPP1R1B, ADHFE1, CASQ2, P2RY12, NTRK3, TSPAN6, RP11-777B9, NXPH4, ACSF2, KCNIP2, HADHA, ARRB1, DOCK6, ALPK3, MSI2, ANGPT1, CCND3,
FOXN3, PDE8B, CIDEC, TLR4, ECHDC1, TP53I13, CAV2, MKNK2, TM7SF2, SCAMP5, SELENBP1, FGFRL1, PCK1, ORMDL3, HEPACAM, AFAP1L1, FUT8, MT-CO3, ALDH2, PHACTR2, ITGA6, GLUD1, MTRNR2L6, TWSG1, TRHDE,
ERV3-1, GDE1, ACAT2, EEPD1, TSPAN9, SPTBN1, TMEM164, KLB, GSTM2, MAB21L1, TMEM47, YTHDF3, ECHS1, LRIG1, SMIM3, TNS1, SLC25A33, FAM47E-STBD1, DECR1, TLN2, DDIT4L, CYP51A1, MAST3, DHRS11, MESP1,
IRS2, HECTD1, ZBED3, NID2, CNTFR, ALDH3A2, RHOBTB3, RAVER2, PPP3CA, AZGP1, FOXO1, ZFTA, FAXDC2, CLDN1, RGL1, PEAR1, PLEKHH1, SLC40A1, NSDHL, G0S2, AOC3, PDP2, MT-ND6, GPX3, PDE1B,
PDZD2, CCDC92, HPGD, STK39, TXLNG, ITGA7, DHFR, HEBP2, CABLES1, PANK1, LIPE, ADIPOQ, PLIN5, CAV1, LURAP1L, CCND1, NUDT16, GYG2, GJA1, RTN3, INSR, PLAAT3, FKBP5, ATOSA, FZD4,
LVRN, AGAP3, IGF2, PPIP5K1, MT-ND4L, ADORA1, PFKFB3, ARHGEF37, FGF7, JAM2, NUDT3, ITPR1, H2BC21, CHRDL1, OMD, FAH, ZYG11B, ALCAM, ZNF117, RETSAT, TSC22D1, CHPT1

Down-regulated or lower (495):
CLEC3B TUBB RTN4 ATP5F1B CD151 CXCL12 RPL15 NCKAP1 ACTN4 SSR3 MEDAG ITIH5 RPLP1 COL5A2 LRP1 STOM COL5A3 ME1 ACTG1 EXTL3 CAPZB SPON2 RPS17 PLXNB2 FN1
S100A16 ITGA5 ATP2B4 RPS15A UBA1 SLC7A6 DSTN ENG NUCLEOLIN LAMB1 RPL12 CCN1 CDKN2B YBX1 RPL41 EIF3A CAPRIN1 ELOVL6 CSDE1 LPCAT3 B2M CSRP1 TRAM2 FHL1 ACTA2
SDCBP GASK1B IGFBP4 MYOF HSPB1 TUBB4B CCT3 RPN1 PLTP CALR ACTN1 CRIM1 COLGALT1 VCL TAX1BP3 VCP RAN RPL32 MVD DDX5 RPL13A PCSK7 S100A10 UBE2H LRP10
ERRFI1 THBS2 PPIB ACADVL PFN1 SERINC2 COL4A1 RPL10A HDLBP SH3PXD2A ADH1B ENPP2 H3-3B AOX1 SLC25A3 IL1R1 RPL17 RPS3 FKBP1A EEF1G TRAM1 DHCR24 CD63 EIF4G2 HTRA3
COL1A1 RPS7 PRDX1 SH3D19 TGFBI EMILIN1 YWHAQ COL5A1 HLA-B FLII CYB5R3 SDC3 BNIP3L EIF3C RPL19 SERPINE1 RCN1 MVP NME2 NRDC HSPG2 LAMB2 DBI TPM2 IGFBP7
S100A11 ENO1 PPP2R1A ACO1 LSS ALDOA KPNB1 AQP3 FILIP1L MYL12B RPL10 AC010970 UBC SEC31A RPS14 MGST1 ZYX HSP90AB1 SREBF2 RPL30 CALU BSG RPS20 IQGAP1 FBN1
PPIA PCOLCE2 ACTB RPL9P8 APOE PDIA3 MAP1B JUND PSAP CHI3L2 UBB EIF4A1 MCL1 FOSL2 SLC1A5 CST3 RRBP1 HSP90AA1 PRSS23 ALDH4A1 HK2 CAP1 NRCAM PLPP3 CEMIP2
PYGB AHNAK LDHA RPS5 PEA15 TPT1 TENM3 HIF1A CD248 HNRNPA1 MFAP4 FADS1 PIEZO1 PIK3R1 RPL14 MPZL1 RPL8 C1R IDH2 NIBAN2 PTX3 STAT3 RPS8 AKR1C3 SRRM2
PRUNE2 SLC2A5 RPL13 G6PD GANAB ZNF106 RPS12 CTTN DYNC1H1 PLAU PTGFRN PLXND1 RPS11 ADM BMP1 PALM2AKAP2 TNFRSF21 AFAP1 CD59 LOX FSTL1 FABP3 EWSR1 TPM3 OSMR
MXRA7 PLAT PTTG1IP ANXA11 ARHGDIA PCDH18 HSP90B1 NOTCH2 RPS27A ANXA2 COL27A1 ATP5F1A SREBF1 CD44 IL6ST TNFRSF1A RPLP0 FADS2 C4B SERPINA3 PABPC1 MMP14 FSTL3 AMOTL2 RPN2
DBN1 LMNA NREP FBLN2 PNPLA2 GPI RPLP2 GLIPR1 TXNDC5 CAST PHLDB1 SLC25A6 DEPP1 RPS3A ARHGEF17 CLTC AP2B1 ASS1 TIMP1 SORT1 APOC1 DPYSL3 VIM ANXA5 RHOQ
RPL11 GNB1 MYO18A ACTR3 MAN1C1 CFL1 LOXL2 ITGAV RPS27 LAMC1 ANXA1 COL6A1 RPL24 PLEC TMSB10 HP TUBA1B SHC1 ADAMTS1 KANK2 TPM1 FTL CNN3 PEBP1 HNRNPA2B1
NNMT EIF5A TMSB4X SPARC JUN MORF4L2 PDLIM7 MYL9 TP53I11 MYL12A CALD1 SERF2 DCBLD2 MEST TUBB3 SVIL CAPN2 CHST2 PSMD2 TLN1 DPYSL2 TPI1 PGD ADAM9 RPL5
EEF1A1 LGALS3 COPA TUBA1C RPL27 FLNA C3 SDC4 RPS18 SLC38A2 PAM ANXA6 HMGCR RPL29 MAPKAPK2 MAT2A SEC61A1 CTNNA1 FKBP10 ACSL3 C4A SOS1 DDB1 PLOD1 AP2M1
RAD23B UCHL1 MORF4L1 PGRMC1 RPS19 RGS4 ACLY NABP1 AKR1B1 RPL6 SH3BGRL3 EIF4G1 CCDC80 TMEM43 CLIC1 RPL31 S100A4 VMP1 DAG1 MAGED1 CLU YWHAE ACACA PXDN TKT
COL12A1 CNN2 ADAMTS2 CIC SERPINF1 MAP4 MCAM GPC1 ACTG2 CAVIN1 RACK1 MYL6 ESYT1 PALLD LOXL1 CAPNS1 RHOA S100A6 TUBB2A MSN CLIC4 TUBA1A CORO1C GNAI2 FBLIM1
RPS6 GALNT2 EIF4A2 HLA-C NDST1 LPIN1 SELENON ACTR2 RPS2 RPL23 PLOD2 TAGLN2 CDC42EP4 RPS24 PTPRG FLNB COL1A2 CTSD CDKN1A RPS10 FADS3 MAP1A RPL7 CTSB GBE1
FLNC TGFBR2 ANGPTL2 FDPS LGALS1 TTYH3 SPOCK1 COL6A2 FASN PKM DNAJB4 AP2A1 SEMA3C COL6A3 HLA-A TUBB6 CYB561A3 USP22 CYP1B1 RHOC GAPDH TIMP2 RPL7A DAB2 RPL27A
MYH9 LDLR TAGLN CKAP4 NPM1 WDR1 SHISA5 CLMP EPAS1 PGAM1 YBX3 PLIN3 P4HB ITGB1 RPSA WLS ITGA3 TRIOBP TALDO1 LASP1 EEF2 SERPINH1 C1S PCOLCE PGK1
RPL26 ARPC2 COL4A2 SH3BP2 CCN2 KIRREL1 AHR C1orf198 ITGB5 LAMA5 IGF2R ATP1A1 TXNIP RHOB RPL3 TPM4 IPO5 RPL18A PHLDB2 RPL4

Study: GSE57896
